Organism: Homo sapiens
Source: ChEA3 benchmark signatures
Content: genes that go down after a single transcription factor is knocked out, knocked down or overexpressed (GEO study)

Genes (532):
ABCE1, ABCF2, ABHD10, ACLY, ACTG1, ACTR2, ADAM9, ADAR, AEN, AGPAT5, AGPS, AHCTF1, AHCY, ALDH18A1, AMD1, AMOT, ANKRD17, ANLN, ANXA2, ANXA3, AP2B1, APEX1, API5, APLP2, APP,
ARCN1, ARF1, ARHGAP11A, ARHGEF12, ARL6IP1, ARPC4, ASCC3, ATAD1, ATP1A1, ATP1B3, ATP2A2, ATP5F1A, ATP5F1C, AZIN1, B2M, BCLAF1, BIRC5, BLTP2, BSG, BTN3A3, BUB1, BZW1, C1QBP, CACYBP, CALM3,
CALR, CAND1, CANX, CAPRIN1, CAPZA1, CAV1, CBX5, CCDC117, CCDC47, CCNA2, CCNB1, CCND1, CCNG1, CCT2, CCT3, CCT4, CCT5, CCT6A, CCT7, CCT8, CD164, CD44, CDC20, CDC25A, CDC27,
CDC50A, CDC6, CDK2AP1, CDK4, CDK6, CENPF, CERS2, CERS6, CHD4, CHORDC1, CKAP2, CKAP5, CKS2, CLTC, CMPK1, CNBP, CNIH1, CNN3, CNOT1, COPB2, CSDE1, CSE1L, CUL4B, CYB5B, CYCS,
DCAF13, DDB1, DDOST, DDX1, DDX17, DDX18, DDX21, DDX3X, DEK, DEPDC1, DHCR24, DHFR, DHX15, DHX9, DIAPH1, DIS3, DNAJA1, DNAJB1, DNAJB6, DNAJC10, DR1, DSG2, DSTN, DYNC1H1, DYNLL2,
ECT2, EEF1B2, EEF1G, EEF2, EFTUD2, EI24, EIF1, EIF1AX, EIF2S3, EIF3B, EIF3CL, EIF3D, EIF3E, EIF3M, EIF4A1, EIF4E, EIF4EBP2, EIF4G2, EIF4H, EIF5, EIF5A, EIF6, ENAH, ENO1, ENOPH1,
EPCAM, EREG, ERLIN1, ESYT2, EZR, FAT1, FEN1, FKBP4, FTH1, FUS, G3BP1, G3BP2, GALNT1, GANAB, GAPDH, GART, GCN1, GDI2, GEMIN5, GLO1, GLS2, GNAI3, GNAS, GNB1, GSPT1,
GTF3C4, H2AZ1, H3-3B, HACD3, HAUS6, HDAC1, HDAC2, HDGF, HDLBP, HEATR1, HECTD1, HERC3, HMGCR, HNRNPA2B1, HNRNPA3, HNRNPC, HNRNPD, HNRNPF, HNRNPH1, HNRNPK, HNRNPR, HNRNPU, HOOK2, HSD17B12, HSP90AA1,
HSP90AB1, HSP90B1, HSPA1B, HSPA4, HSPA5, HSPA8, HSPA9, HSPD1, HSPH1, HUWE1, IARS1, ICMT, IGF2BP1, ILF2, ILF3, IMPDH2, IPO5, IPO7, IQGAP1, IRAK1, IRS4, ITPRID2, JPT2, KIF20A, KITLG,
KLHL21, KPNA2, KPNB1, KRR1, KRT18, LAMP1, LAPTM4B, LARP1, LARP4, LBR, LDHA, LDHB, LMAN1, LMNB2, LPCAT1, LRBA, LRPPRC, LRRC58, LRRC59, M6PR, MAGEB2, MBTPS1, MCL1, MCM3, MCM4,
MCM6, MCMBP, MDM2, MDN1, MED13, MET, MIEF1, MLEC, MOB1A, MRFAP1, MT-ND3, MTCH1, MTDH, MTHFD1, MTHFD2, MTPN, MTRNR2L12, MTRNR2L8, MTUS1, MYCBP2, MYH10, NAA15, NAA50, NACA, NAP1L1,
NARS1, NCAPD2, NCAPG, NCBP1, NCKAP1, NCOA4, NDC1, NFKB1, NMD3, NME1-NME2, NOC2L, NOL11, NOLC1, NOMO2, NOTCH2, NPEPPS, NPM1, NQO1, NRAS, NRDC, NUCKS1, NUCLEOLIN, NUP153, NUP160, NUP188,
NUP205, NUP98, OSBPL8, P4HB, PA2G4, PAFAH1B2, PAICS, PAK2, PANK3, PAPOLA, PARP1, PCNA, PCNP, PDCD11, PDIA3, PDIA6, PES1, PGAM4, PGK1, PHB1, PKM, PLS3, POLE3, POLR1B, POLR2B,
PPA1, PPIB, PPIF, PPM1G, PPP1CB, PPP1CC, PPP2CA, PRC1, PRDX1, PRDX3, PRELID3B, PRKAR1A, PRKDC, PRPF40A, PRPF8, PRRC2B, PSMD13, PSME3, PTBP1, PTDSS1, PTGES3, PTMA, PTP4A1, PTP4A2, PTPN11,
PUM2, QSER1, RAB11A, RAB21, RACGAP1, RACK1, RAD21, RAN, RANBP2, RBBP4, RBM25, RBM26, RBMX, RCC1, RCC2, RCN2, RFWD3, RHOA, RNASE1, RNF145, RNF40, RPL15, RPL22, RPL27A, RPL3,
RPL35A, RPL39, RPL7, RPL9, RPLP0, RPLP1, RPN1, RPN2, RPRD1A, RPS15A, RPS18, RPS2, RPS25, RPS3, RPS3A, RPS4X, RPSA, RRM1, RRM2, SAE1, SEC23IP, SEC61A1, SELENOI, SEPTIN11, SEPTIN6,
SERBP1, SERINC1, SERP1, SERPINH1, SF3A3, SF3B1, SFPQ, SIGMAR1, SKP2, SLC16A1, SLC1A5, SLC25A21, SLC25A3, SLC25A5, SLC39A6, SLC3A2, SLC7A5, SMAD5, SMARCA5, SMARCC1, SMARCE1, SMC4, SMG5, SNRNP200, SON,
SPEN, SPINT2, SRP68, SRP72, SRP9, SRSF1, SRSF10, SRSF3, SRSF6, SSR1, SSR3, SSRP1, ST13, STAG2, STARD7, STIL, STIP1, STMN1, STT3A, STT3B, SUMO2, SUPT16H, SYNCRIP, TAGLN2, TASOR2,
TBC1D4, TBCD, TCP1, TFAM, TFDP1, TFRC, THBS1, TIMM17A, TM9SF2, TM9SF3, TMBIM6, TMED10, TMED2, TMED5, TMED7, TMEM123, TMEM33, TMPO, TNPO1, TOMM20, TOMM40, TOMM70, TOP1, TOP2A, TOP2B,
TPI1, TPM3, TPR, TPT1, TPX2, TRAM1, TRIM28, TRIP12, TTC3, TUBA1B, TUBB2A, TUBB4B, TUFM, TWF1, TXNDC5, TXNRD1, U2AF2, U2SURP, UBB, UBC, UBE2D3, UBE2N, UBE4A, UBFD1, UBP1,
UBR4, UHMK1, UQCRC2, URB1, USP1, USP9X, VCAN, VCL, VDAC2, VIRMA, WDR3, WDR75, WDR77, WDR82P1, XPO1, XPO5, XRCC5, XRCC6, XRN2, YES1, YWHAB, YWHAE, YWHAG, YWHAQ, YWHAZ,
ZFP91, ZFR, ZMPSTE24, ZNF207, ZNF24, ZNF664, ZWINT

Experiment: NFKB1 OE HEK293 HUMAN GSE57027 RNASEQ DOWN
